Cell-essential genes from a targeted transcription factor screen in DMS 114
Homo sapiens, BioGRID ORCS

this is not a genome-wide screen; the authors screened a targeted transcription factor domain library in AML versus non-AML cells

Cells: DMS 114 (Lung Cancer Cell Line)
Setup: Timecourse, 12 Doublings
Phenotype: cell proliferation
Library: CRISPRn Targeted Transcription Factor Domain Library (Vakoc, 2018) (CRISPRn, knockout, Cas9)
Format: Pool, negative selection
Genes scored: 1427
Analysis: Log2 Fold Change (L2FC)
Hit criterion: Score.1 (CRISPR Score (CS)) < -1.5
Study: Tarumoto Y (2018), PMID 29526696

Hits (200):
- TTF1: CRISPR Score (CS) -8.95
- MYC: CRISPR Score (CS) -8.8
- FOXD4L6: CRISPR Score (CS) -8.54
- FOXD4L5: CRISPR Score (CS) -8.52
- SRF: CRISPR Score (CS) -8.34
- ZPR1: CRISPR Score (CS) -7.61
- NFYA: CRISPR Score (CS) -7.53
- THAP1: CRISPR Score (CS) -7.08
- SNAPC4: CRISPR Score (CS) -6.5
- NR2F2: CRISPR Score (CS) -6.21
- NRF1: CRISPR Score (CS) -6.14
- YY1: CRISPR Score (CS) -5.81
- HINFP: CRISPR Score (CS) -5.6
- POU2F1: CRISPR Score (CS) -5.41
- ZNF335: CRISPR Score (CS) -5.25
- TFDP1 (transcription factor Dp-1): CRISPR Score (CS) -5.19
- ZBTB17: CRISPR Score (CS) -5.11
- UBTF: CRISPR Score (CS) -4.89
- ZNF143: CRISPR Score (CS) -4.89
- CDC5L: CRISPR Score (CS) -4.87
- THAP11: CRISPR Score (CS) -4.79
- ZEB2: CRISPR Score (CS) -4.79
- ZNF574: CRISPR Score (CS) -4.77
- ESRRA: CRISPR Score (CS) -4.64
- MAX: CRISPR Score (CS) -4.54
- GABPA: CRISPR Score (CS) -4.51
- TBX10: CRISPR Score (CS) -4.44
- MYBL2: CRISPR Score (CS) -4.32
- ZBTB11: CRISPR Score (CS) -4.31
- TERF1: CRISPR Score (CS) -4.29
- TCF7L1: CRISPR Score (CS) -4.28
- YBX1: CRISPR Score (CS) -4.27
- NFYC: CRISPR Score (CS) -4.24
- ZNF207 (zinc finger protein 207): CRISPR Score (CS) -4.19
- SETDB1: CRISPR Score (CS) -4.1
- SOX4: CRISPR Score (CS) -4.09
- SP2: CRISPR Score (CS) -4.02
- LHX4: CRISPR Score (CS) -3.9
- ZZZ3: CRISPR Score (CS) -3.86
- NFE2L1: CRISPR Score (CS) -3.85
- GTF3A: CRISPR Score (CS) -3.84
- TERF2: CRISPR Score (CS) -3.75
- SIX5: CRISPR Score (CS) -3.71
- ZBTB10: CRISPR Score (CS) -3.64
- CTCF: CRISPR Score (CS) -3.61
- GMEB1: CRISPR Score (CS) -3.54
- PBX4 (PBX homeobox 4): CRISPR Score (CS) -3.53
- FOXD4L1: CRISPR Score (CS) -3.41
- CEBPZ: CRISPR Score (CS) -3.38
- RUNX2: CRISPR Score (CS) -3.3
- ZFAT: CRISPR Score (CS) -3.28
- LIN28A: CRISPR Score (CS) -3.26
- ZNF2: CRISPR Score (CS) -3.23
- CERS4 (ceramide synthase 4): CRISPR Score (CS) -3.2
- FOXD4: CRISPR Score (CS) -3.09
- RFX7: CRISPR Score (CS) -3.09
- ISL1: CRISPR Score (CS) -3.05
- HSF1: CRISPR Score (CS) -2.99
- NHLH2: CRISPR Score (CS) -2.94
- ZFPM2: CRISPR Score (CS) -2.92
- MSX1: CRISPR Score (CS) -2.9
- ZNF514: CRISPR Score (CS) -2.9
- ZHX1: CRISPR Score (CS) -2.85
- ZNF837 (zinc finger protein 837): CRISPR Score (CS) -2.84
- SUB1: CRISPR Score (CS) -2.8
- TBX1 (T-box transcription factor 1): CRISPR Score (CS) -2.78
- STAT5B (signal transducer and activator of transcription 5B): CRISPR Score (CS) -2.76
- HOXC13: CRISPR Score (CS) -2.75
- POU3F4: CRISPR Score (CS) -2.71
- SIX2: CRISPR Score (CS) -2.7
- FOXI1: CRISPR Score (CS) -2.67
- ZBTB48: CRISPR Score (CS) -2.67
- ZNF217 (zinc finger protein 217): CRISPR Score (CS) -2.67
- ARID5A: CRISPR Score (CS) -2.67
- CTCFL: CRISPR Score (CS) -2.65
- TFAM: CRISPR Score (CS) -2.64
- ZNF485 (zinc finger protein 485): CRISPR Score (CS) -2.61
- ALX4: CRISPR Score (CS) -2.6
- GZF1: CRISPR Score (CS) -2.6
- CEBPD (CCAAT enhancer binding protein delta): CRISPR Score (CS) -2.54
- CEBPE (CCAAT enhancer binding protein epsilon): CRISPR Score (CS) -2.53
- PKNOX1: CRISPR Score (CS) -2.53
- ZNF276: CRISPR Score (CS) -2.52
- GLI1: CRISPR Score (CS) -2.51
- ZFX: CRISPR Score (CS) -2.51
- ZNF79: CRISPR Score (CS) -2.48
- FEV: CRISPR Score (CS) -2.45
- RELA: CRISPR Score (CS) -2.42
- NR2C2: CRISPR Score (CS) -2.42
- SPI1: CRISPR Score (CS) -2.41
- KAT7: CRISPR Score (CS) -2.4
- ZNF687: CRISPR Score (CS) -2.38
- FOXM1: CRISPR Score (CS) -2.35
- PAX6: CRISPR Score (CS) -2.35
- SPDEF (SAM pointed domain containing ETS transcription factor): CRISPR Score (CS) -2.34
- SP1: CRISPR Score (CS) -2.33
- IKZF4: CRISPR Score (CS) -2.32
- SMARCE1: CRISPR Score (CS) -2.32
- NANOG: CRISPR Score (CS) -2.32
- ZNF445: CRISPR Score (CS) -2.32
- SPIC: CRISPR Score (CS) -2.31
- NR1H2 (nuclear receptor subfamily 1 group H member 2): CRISPR Score (CS) -2.29
- SSRP1 (structure specific recognition protein 1): CRISPR Score (CS) -2.24
- NR2F1: CRISPR Score (CS) -2.23
- NFYB: CRISPR Score (CS) -2.22
- HLF: CRISPR Score (CS) -2.21
- POU2F2: CRISPR Score (CS) -2.21
- SOX18: CRISPR Score (CS) -2.21
- RFX2: CRISPR Score (CS) -2.21
- DNAJC2: CRISPR Score (CS) -2.16
- THAP12: CRISPR Score (CS) -2.16
- SOX9 (SRY-box transcription factor 9): CRISPR Score (CS) -2.16
- DDIT3: CRISPR Score (CS) -2.15
- MZF1: CRISPR Score (CS) -2.15
- ATF4: CRISPR Score (CS) -2.13
- BHLHA15: CRISPR Score (CS) -2.11
- ATF6B: CRISPR Score (CS) -2.1
- KLF9: CRISPR Score (CS) -2.1
- HES3: CRISPR Score (CS) -2.09
- ZNF324: CRISPR Score (CS) -2.08
- MYOG: CRISPR Score (CS) -2.07
- ZBTB20: CRISPR Score (CS) -2.03
- ARID2: CRISPR Score (CS) -2.03
- LYL1: CRISPR Score (CS) -2.03
- SCX: CRISPR Score (CS) -2.02
- ARID5B: CRISPR Score (CS) -2.02
- ZNF691: CRISPR Score (CS) -2.02
- THAP7: CRISPR Score (CS) -2.02
- ZBTB45: CRISPR Score (CS) -2.01
- KLF3: CRISPR Score (CS) -2
- HOXB7: CRISPR Score (CS) -1.99
- EGR2: CRISPR Score (CS) -1.99
- ZNF577: CRISPR Score (CS) -1.97
- ARID3B: CRISPR Score (CS) -1.97
- HLX: CRISPR Score (CS) -1.95
- ZNF683 (zinc finger protein 683): CRISPR Score (CS) -1.94
- ZNF792: CRISPR Score (CS) -1.94
- SNAI1: CRISPR Score (CS) -1.92
- BHLHA9: CRISPR Score (CS) -1.91
- CERS5: CRISPR Score (CS) -1.91
- POU2F3: CRISPR Score (CS) -1.9
- DMRTB1: CRISPR Score (CS) -1.9
- ZNF774: CRISPR Score (CS) -1.89
- LHX1: CRISPR Score (CS) -1.89
- NEUROG3: CRISPR Score (CS) -1.89
- ZNF584: CRISPR Score (CS) -1.87
- ASCL3 (achaete-scute family bHLH transcription factor 3): CRISPR Score (CS) -1.86
- FOXF1: CRISPR Score (CS) -1.86
- ZNF341: CRISPR Score (CS) -1.85
- ZBED3 (zinc finger BED-type containing 3): CRISPR Score (CS) -1.83
- HOXC4: CRISPR Score (CS) -1.83
- NKX1-2: CRISPR Score (CS) -1.82
- POU5F1: CRISPR Score (CS) -1.8
- SREBF1: CRISPR Score (CS) -1.79
- GATAD2B (GATA zinc finger domain containing 2B): CRISPR Score (CS) -1.77
- ZNF239: CRISPR Score (CS) -1.76
- ZIC4: CRISPR Score (CS) -1.76
- ZBTB6: CRISPR Score (CS) -1.75
- TFAP4: CRISPR Score (CS) -1.75
- ZNF565: CRISPR Score (CS) -1.73
- POU3F1: CRISPR Score (CS) -1.72
- PIAS3: CRISPR Score (CS) -1.72
- IRF1: CRISPR Score (CS) -1.71
- FIGLA: CRISPR Score (CS) -1.71
- ZNF507 (zinc finger protein 507): CRISPR Score (CS) -1.69
- TLX2: CRISPR Score (CS) -1.69
- GATA5: CRISPR Score (CS) -1.67
- FOXN1: CRISPR Score (CS) -1.67
- TWIST1: CRISPR Score (CS) -1.66
- DMRTC2 (DMRT like family C2): CRISPR Score (CS) -1.66
- ZNF628: CRISPR Score (CS) -1.66
- EMX2: CRISPR Score (CS) -1.66
- POU3F2: CRISPR Score (CS) -1.65
- SP7: CRISPR Score (CS) -1.65
- ZNF236: CRISPR Score (CS) -1.64
- EGR4: CRISPR Score (CS) -1.64
- E2F4: CRISPR Score (CS) -1.63
- RAX2: CRISPR Score (CS) -1.61
- NFKB2: CRISPR Score (CS) -1.6
- ALX3: CRISPR Score (CS) -1.6
- IRX6: CRISPR Score (CS) -1.59
- STAT5A: CRISPR Score (CS) -1.59
- MAFG: CRISPR Score (CS) -1.58
- ZNF805: CRISPR Score (CS) -1.58
- SP6: CRISPR Score (CS) -1.58
- ZFP41: CRISPR Score (CS) -1.57
- CREB3: CRISPR Score (CS) -1.57
- GSX1: CRISPR Score (CS) -1.56
- CEBPB: CRISPR Score (CS) -1.55
- NEUROD2: CRISPR Score (CS) -1.55
- ZNF775: CRISPR Score (CS) -1.54
- ZNF414 (zinc finger protein 414): CRISPR Score (CS) -1.53
- ZNF345: CRISPR Score (CS) -1.53
- ZNF764 (zinc finger protein 764): CRISPR Score (CS) -1.53
- ZNF497 (zinc finger protein 497): CRISPR Score (CS) -1.53
- ZNF425: CRISPR Score (CS) -1.53
- JUN (Jun proto-oncogene, AP-1 transcription factor subunit): CRISPR Score (CS) -1.53
- HOXB6: CRISPR Score (CS) -1.51
- GBX2: CRISPR Score (CS) -1.51
- ZNF407 (zinc finger protein 407): CRISPR Score (CS) -1.5
